# FOXA1 KD HUMAN GSE25315 CREEDSID GENE 2164 DOWN

Organism: Homo sapiens
Source: ChEA3 benchmark signatures
Content: genes that go down after a single transcription factor is knocked out, knocked down or overexpressed (GEO study)

Genes (306):
SPC25 EXO1 DUT ECT2 NCAPG BRCA1 HJURP AMTN FANCG NEK2 MMD DYNC2I2 DDX39A UBE2C CEACAM6 HEY2 USP18 CHAF1B BUB1 OIP5 TTF2 TBL1X CYB5B RAD51AP1 CDK1
MCM2 HAT1 MELK NUP205 NEMP1 MDC1 GPSM2 SPIN4 CENPE IL17RB NCAPD2 XBP1 OAS2 CKS1B CKS2 PHF19 TBC1D31 HSPA14 SACK1D CCND3 ST3GAL5 TTK CDC7 CCNB2 CEACAM5
RANBP1 HCP5 FANCI NUSAP1 MCM5 PRC1 E2F7 TACC3 NUP85 CENPL GPR68 NUDT1 TROAP RNASEH2A PRR11 KDELR3 SPTSSB IRX4 ELAPOR1 CDCA8 BARD1 S100P SAC3D1 YBX2 RACGAP1
CGAS CCNF KIF1A SUSD3 F12 SGO1 TUBG1 GINS2 INHBB CENPP TGFBI WDR54 MCUB SPDL1 HAUS7 PLK1 ZWINT DNAJC22 STARD10 RFC4 MT1F CKAP2L CENPU CENPQ CAPN9
SHPK TOP2A SLC2A10 MCM10 MASTL CDCA3 ANLN MCM7 RHPN2 KIF20A RIPPLY3 MAD2L1 CHEK1 DARS2 CDCA4 CA2 CCNA2 RAB30 PSRC1 CENPM SKA3 CBR3 MICB RRM2 TUBD1
SAPCD2 BIRC5 RUMY4 SLC15A3 KPNA2 PTTG3P BCL2L12 RFWD3 TUBA1A KIF11 MCM4 CDCA5 MNS1 DCDC2 PAQR4 ODC1 PODXL ACOX2 PREX1 PAGR1 TAF5 GPD1L UGDH MND1 POC1A
DNPEP CDCA2 PRIM1 ADIPOR2 SUV39H1 PLA2G3 NCAPG2 MTFR2 LYPD6 GINS3 EXOSC9 HMMR SPC24 RET NDC80 POLQ TUBB KIF20B FEN1 RMI2 KIF2C POLE2 CENPW MCM6 CHAF1A
STIL TUBB4B PTTG1 UHRF1 AGR2 H2AZ1 TFF1 PLA2G10 FBXO5 LMCD1 HAUS8 MT1A ISG15 TIPIN PBK PIMREG AURKA CCNB1 SPDEF RRM1 TYMS RBPMS2 KIF22 KIF14 UBE2T
IFITM1 ASF1B NKD2 SLC27A2 AUNIP ICAM3 LHX2 NRCAM CDKN3 CBX1 PARP1 VRK1 CENPK TK1 TRIP13 AOX1 SERPINA3 KNTC1 IL4R TEX30 PPP1R3C E2F2 DSCC1 PMP22 CEP78
PPIH CDC25C KNSTRN GMNN MIS18A KIFC1 GGH H4C3 DNAJC9 DTNA TMEM106C IGFBP4 RFC3 ASCL1 TPX2 POLA2 CDC45 LYAR PXDN MCM3 GTSE1 LHX4 CDT1 AURKB MSMB
EBP HYLS1 FOXM1 DSN1 SLC39A6 NTHL1 CENPA RPA3 DNAAF1 HMGB2 LMNB2 ZG16B IFIT3 DEK KIF23 IFITM3 CDK2 MIS18BP1 PKMYT1 TYMSOS ATAD2 DEPDC1B TIMELESS BAMBI EXOSC8
BRI3BP ESPL1 H1-0 ASPM DLGAP5 CENPN PCLAF RAD54L GINS4 CREB3L4 BLM RUSC1 KIF4A STC2 LMNB1 SYTL4 ZNF689 CDC20 BORA CDC25A DDIAS CHPT1 CBX5 RPL39L ITGB3BP
NR2C2AP FOXA1 LIG1 CEP55 NASP PLK4
